# PDCD6

Organism: Homo sapiens
Source: Harmonizome dataset CM4AI KOLF21J CRISPRi Gene Perturbation Atlas
Set type: gene perturbation
Association: gene-gene perturbation associations by differential expression of gene A following perturbation of gene B
Measurement: gene expression by RNA-seq

programmed cell death 6. This gene encodes a calcium-binding protein belonging to the penta-EF-hand protein family. Calcium binding is important for homodimerization and for conformational changes required for binding to other protein partners. This gene product participates in T cell receptor-, Fas-, and glucocorticoid-induced programmed cell death. In mice deficient for this gene product, however, apoptosis was not blocked suggesting this gene product is functionally redundant. Alternatively spliced transcript variants encoding multiple isoforms have been observed for this gene, and a pseudogene of this gene is also located on the short arm of chromosome 5. [provided by RefSeq, May 2012] (NCBI Entrez Gene Database, 10016)

Increased expression (186):
NPAP1, ITGA10, ZPLD1, OR5A1, MFAP5, KRT86, STOML3, TNR, C10orf90, CD80, S100G, PRSS54, CABCOCO1, GPR150, MDFIC2, CCDC197, SLC25A34, RPEL1, SPRN, SLC6A4, GPR151, ACTL7B, TMEM244, PKP1, PCDHB1,
CX3CL1, GPR52, OR2AJ1, FAM180B, HBM, SLC6A3, CYP4F12, SERPINE1, HAS1, POSTN, STRA8, OR52E8, GADL1, PBOV1, TLX3, GJB4, EPB42, GUCY2F, PNMA5, SLC23A3, MS4A4E, PDE6C, HNF4A, KRT80, FRG2C,
ELOVL3, ACER1, MYH6, MCHR2, DDC, LORICRIN, CCN4, H2AP, CFAP97D1, GSTT4, EXOC1L, PRR20G, THSD8, CIMIP1, ADRB3, TREX2, ARHGDIB, FAM153A, CYP26C1, SPDYE6, GGT6, MAL, FCER2, AMHR2, C10orf67,
VCX3B, GPR132, MOV10L1, LTK, GATA6, DYNLRB2, ZNF705B, FAM90A12, HDGFL1, MBOAT4, PMP2, FEZF2, EPGN, CLEC18C, DNTT, ANKRD62, PPP1R14D, TBC1D28, CER1, COX6A2, CLCA2, CLCA1, APOD, GP1BB, TESPA1,
ZNF541, GP2, BPIFB4, WFDC6, SYN2, NLRC5, CYP8B1, KCNK3, CGB2, PCDHGB2, TLR10, AGXT2, APOL5, LRRK2, C5orf46, LDLRAD1, SERPINB3, CD33, GPT, CCDC87, DDX53, PRDM8, MAS1, ACY3, KCNA5,
HMX3, CLEC14A, DEFB135, IL2RA, ITGB2, HEPN1, LPA, ZNF648, LYZ, LHX2, TG, CSRP2, RUNDC3B, NEK10, PDSS1, NAAA, NSMAF, CEP164, NUF2, ESPL1, NDUFB8, RCCD1, CLIC6, KDELR1, STK3,
CAPRIN1, PTK2B, CENPE, MDH1, PDCD4, ALG10B, NAT10, LAT, VSIG10, OLIG2, NTRK2, FCRLB, ZBED6, PLEKHO2, EBF2, RNF227, EIF5AL1, FAM217B, MMP17, POU3F1, ZCCHC4, ZNF671, CNOT12, ATP5MC2, LHFPL6,
ARSJ, ALDOC, SLC45A1, TNIP2, KIF27, TBL2, EMG1, WDR54, ARID1B, IRAK3, BTG2

Decreased expression (88):
ERICH6 IER5L XPNPEP2 LAPTM5 PTX3 FNDC8 TAL2 ADAMTSL5 BMX DERL3 DCST1 FCN3 CDCP2 GABRG1 ERICH6B ZNF583 ZDHHC11 ODAPH CATSPERZ C1QTNF12 IRAG2 PNLIPRP1 CTXN2 ACSL5 FOXP3
MLPH ASB9 KCND3 LTF CCR3 MTNAP1 PDCD6 RDH11 PARL ADAM33 CDK5RAP1 COMMD3 NFATC2 TBC1D25 MACROH2A2 MICAL2 WASL TSNAXIP1 MUSTN1 ITPRID1 IL20RB TRUB1 SPTBN1 NEDD9 EFCAB14
HOGA1 PIGP C17orf107 ZNF471 LATS1 GRIA4 EPN3 CSDC2 FNDC5 CHKA PYGO2 DENND4B RWDD4 ANO10 ZNF221 S100A1 PEX2 MYO15A ZNF814 IRX3 FNDC4 TMEM132E KIAA1549 PCK2 FAM131A
THSD7A USF3 SGK2 ABHD3 NDUFA7 EIF1AX MTHFD1L NDUFB3 NCAPG2 DNAH10 SLC25A21 PSMD1 SNAP29
